Gene list: naphazoline-1886
Species: Homo sapiens
Database: Harmonizome dataset CMAP Signatures of Differentially Expressed Genes for Small Molecules
Set type: small molecule perturbation
Association: gene-small molecule associations by differential expression of gene following small molecule perturbation
Measurement: gene expression by microarray

Increased expression (99):
ACVR2B, ALDOB, ANGPTL2, ANKRD6, AXIN1, B4GALT4, BICD1, BLTP1, BMP15, C1QL1, C2CD2L, CCNG2, CHRNA2, CLDN11, CNNM2, CNNM4, COL5A1, DDX31, DGCR11, DGCR8, DIAPH1, DTNA, EEIG1, EFNB3, EGLN2,
EGR1, ERN2, FLJ42627, GATA2, GATD3, GLP1R, GPR137, GSTM5, GYPB, HAAO, HFE, IGKV1D-13, INHBC, KCNAB2, KDM4B, KPNA6, LIG3, LUZP4, MANBA, MAST3, MED28, MINDY1, N4BP2L2, NCAPH2, NPPA,
NR2C1, NRIP3, NUDT2, NUP214, NXPH3, OPRPN, OR1F1, PAK3, PDE6A, PGF, PMS2P3, PPBP, PRKCE, PRSS22, PTGDS, PTGS2, RABL6, RHOT2, ROBO4, RPRD1A, SFSWAP, SFTPB, SIRT6, SREBF2, STAG3L1,
TAF1, TARBP1, TBCD, TCN2, TEAD3, TFAP4, TGFB3, THBS3, TIAM2, TLN2, TMEM74B, TMEM8B, TMEM97, TNFRSF25, TSPAN15, VPS33B, WNT7A, XRCC4, ZNF24, ZNF426, ZNF446, ZNF518A, ZNF611, ZNF710

Decreased expression (99):
ACTR8, ANKRD11, ANKRD27, ARMC6, ATXN2, BCL7B, BIK, BPNT2, C21orf91, CALCOCO2, CASP8AP2, CASZ1, CCNA1, CCNT1, CD302, CD83, CHD8, CHST11, CLDND1, CLK3, COQ9, CSTF3, CTDNEP1, DDX50, DFFB,
DIXDC1, DLL3, DPF2, DYRK3, DYSF, ECD, ECHDC1, ERCC2, FARP1, FIRRM, FJX1, FOXA1, FPGS, GLT8D2, GP1BA, GPR12, H2BC12L, H2BC9, HCFC2, IGFBP4, INO80D, ITGA3, JAM3, KIZ, KLHL26,
LHX6, LSM1, MACROH2A2, MAPK3, MBIP, MED9, MINDY3, MLST8, MT1HL1, MUL1, NDUFA1, NFS1, NKRF, OGFRL1, P3H1, PAK1IP1, PGM3, PHKA1, PIK3CA, PIK3R2, PLTP, POLR3F, PRCC, RFNG, RPL11,
SCYL2, SEMA3A, SEZ6L2, SH3BP4, SLC25A15, SLC8B1, SNX15, SPSB1, SULT2B1, TARS2, TCEAL1, TEAD1, TIMM17B, TLCD3A, TMEM38B, TRIM5, TRPC4AP, TYW1, VPS35L, WRN, ZFHX4, ZMYM3, ZNF266, ZNF91
